VDR knockdown 96h HA1E
Homo sapiens, Enrichr library L1000 Kinase and GPCR Perturbations

Set type: genes differentially expressed after knockdown, knockout, mutation or overexpression of the named gene
Resource: https://clue.io/

Up-regulated or higher (300):
ABCC10, ABT1, ADAMTS7, ADCK2, ADCY1, ADGRG3, ADPGK, AKAP17A, AKT1, ANKRD26, APC2, APOE, ASCL3, ASIC3, ATG4B, B3GALT4, B9D2, BLZF1, BMP8B, BRCA1, BRF1, BTBD18, BTN2A1, BTN2A2, BTN2A3P,
C14orf93, C1orf35, C2CD3, C2orf42, C6orf47, CABP5, CACNA1B, CACNA1F, CACNA1I, CALCR, CAPN10, CCDC40, CD80, CDH20, CDH7, CDK13, CDK5R1, CDKN1A, CEACAM3, CEACAM4, CEP104, CFAP43, CHRD, CHST8, CLCC1,
CLEC1B, CLEC4M, CLK2, CNTNAP3B, COPG2IT1, COQ6, CPEB3, CPLANE2, CRHR2, CSPP1, CSTA, DAB1, DHX16, DISC1, DLX4, DMWD, DNAH17, DNAJB12, DRD4, DST, DTNB, EDA, EPM2A, ERP44, EXOC6B,
EXTL1, FAM168A, FAM182A, FBXL14, FKBP6, FNTB, FOXD2, FOXE1, FRMD4A, FSTL4, GALT, GDAP2, GFRA2, GJB5, GLRA2, GNAZ, GPER1, GPR132, GPR135, GPR157, GRAP2, GRIK4, GTF3C1, H2BC11, HCAR3,
HCG4B, HDLBP, HECTD4, HIP1R, HOXA3, HSPA4, IGHV5-78, IKBKB, IKZF4, INF2, INPP4A, KCNA2, KCNIP1, KEAP1, KIF24, KIF5C, KIFC3, KIR3DL1, KLHDC10, KLHL20, KLHL35, KLRD1, KRT38, LCAT, LHX5,
LILRB5, LIM2, LMF2, LOC100129250, LOC100506571, LOC254896, LOC92249, LRRC14, LUC7L2, MAD2L1BP, MBD1, MC3R, MCF2, MDM2, MGC2752, MPIG6B, MPPED1, MR1, MRM2, MTHFSD, MTNR1A, MTOR, MYH15, NCOR2, NCR1,
NEIL1, NMT1, NOS2, NPHP4, NR5A1, NRL, NTN1, OR3A2, OR3A3, OSBP, OSBPL2, PANK4, PAPOLG, PAPPA, PARP11, PDE7B, PDGFB, PDZD7, PGP, PHF20L1, PHF24, PHLDA3, PIDD1, PIWIL2, PNISR,
POFUT2, POU3F1, POU3F3, PPEF1, PPP1R3D, PRAMEF12, PRP4K, PRX, PRY, PSG2, PSME3IP1, PTGS2, PVT1, QPCTL, RABEP2, RAI1, RALGPS1, RANBP10, RASA3, RBM48, RGL2, RGS6, RNF208, RNF40, RNF5,
RNF8, ROBO4, RPGRIP1L, RPL37, RTCA, RTEL1, RXRB, S1PR2, S1PR5, SAFB, SART3, SCAND2P, SCN10A, SEC23B, SEC31B, SETD4, SETX, SIGLEC8, SIRT4, SLC12A4, SLC25A42, SLC2A11, SLC2A4, SLC34A1, SLC39A2,
SLC68A1, SLC6A2, SLC9A3, SMCHD1, SMIM14, SNTB2, ST6GALNAC2, ST7, STAB2, STEEP1, STX6, SUPT7L, SUZ12, SYN3, SYNJ1, TAF1A, TBC1D31, TCL6, TET3, TEX261, TJAP1, TLE6, TLL2, TMEM121, TOR1A,
TP53BP1, TP63, TRAV8-3, TRIM26, TRIM29, TRIM62, TUBA8, TXNDC15, TYMS, UBOX5, UBR2, ULBP1, UNC93A, UPF3B, USP39, WHR1, WHRN, WNT10B, WNT6, WWOX, XCR1, XRCC3, YME1L1, ZBTB40, ZFTRAF1,
ZKSCAN4, ZKSCAN5, ZNF211, ZNF222, ZNF227, ZNF235, ZNF274, ZNF276, ZNF3, ZNF318, ZNF324, ZNF343, ZNF419, ZNF446, ZNF45, ZNF507, ZNF510, ZNF576, ZNF692, ZNF75D, ZNF8, ZRSR2, ZSCAN32, ZSWIM8, ZZEF1

Down-regulated or lower (300):
ABO, ACAP2, ACKR2, ACOT11, ACTG1, ACTR5, ADAM15, ADAM20, ADAMTS13, ADGRF1, ADM2, AGFG2, AIMP1, AKAP4, ALDH1B1, ALDH1L1, ALOXE3, ANGPT4, ARMC9, ARR3, ART1, ATAD3A, ATF6B, ATF7, ATP2B3,
AURKA, AVL9, AVPR2, AZGP1P1, BCKDHB, BNIP3L, BTBD7, C14ORF56, CBL, CCDC134, CCDC28B, CCN1, CCT8, CD47, CD68, CDC20, CDC42, CDKN2A, CDY1, CGGBP1, CHRNA6, CHRNB3, CIITA, COL4A3, CPLX2,
CPS1-IT1, CPSF6, CRACDL, CRB1, CRCP, CSDC2, CSRP1, CT62, CYP2B6, CYP3A43, CZIB, DDX28, DLGAP4, DNAJC28, DSCR4, DSTYK, DUS2, DUS4L, EEA1, EIF5, ELAC1, ELK4, ELL, ELOVL6, EPHA5,
EXOG, F10, FAM76A, FAM86C1P, FBXL5, FDFT1, FETUB, FGF18, FGF23, FGF6, FOXE3, FOXN2, FUT5, GAD2, GALR1, GFM1, GJA8, GLP1R, GLRA1, GLRX3, GNPTAB, GPATCH4, GPD2, GPR39, GRIK5,
GUCA1B, GYPB, H3-4, HABP4, HAT1, HEXA-AS1, HMBS, HOXA2, HOXB3, HRH2, HTR1E, HUNK, IFNAR2, IGH, IGHG1, IGLV6-57, IKZF2, IL5RA, INE1, ITGB1, ITSN1, KCNC4, KCNQ3, KLF17P1, KLF8,
KNOP1, KSR1, LENEP, LILRA1, LILRA3, LIMK1, LIMS3, LMAN1L, LOC100130331, LOC100134713, LOC100507164, LOC646934, LOC79999, LRRC42, LRRN2, LSS, LY6G6E, MAL, MBL1P, MCM3AP, MCM5, MCPH1, ME3, MED4, METTL5,
MGAT5, MIF, MKRN3, MLLT10, MRPS15, MTHFR, MTMR12, MTMR8, MVK, MYF5, MYO15A, MYO7B, NACA2, NCLN, NCS1, NDUFAF5, NF2, NFE2L2, NGDN, NMT2, NOCT, NOL10, NPRL3, NRG2, NUP88,
OCLM, OR10C1, OR2B6, OR2S2, OR52A1, OR7E24, OTUD7B, P2RX2, P2RX3, PCDHA2, PCDHGB6, PDE6G, PDLIM7, PEX26, PHC3, PHEX, PKD2L1, PKLR, PKNOX1, PLA2G5, POLR2I, PPEF2, PREX2, PRKAA2, PRKACG,
PRO2012, PRO2964, PRPS1L1, PRPSAP2, PRSS23, PSMB6, PTPN21, PTPRJ, PUF60, PYGL, PYGO1, RAD51B, RANBP1, RBBP4, RECQL5, RENBP, RNF121, ROS1, RPA1, RPL27, RPL35A, RPL7, RPL9, RPS13, RPS27,
RPS3A, RPSA, RREB1, RRP1B, RUNX1, SCNN1G, SEC22A, SERPINA3, SIRT6, SLC24A1, SLC25A22, SLC25A30, SLC66A3, SLC6A7, SMARCB1, SMIM2, SNRPA1, SNX15, SNX2, SNX29P2, SOCS3, SPACA1, SPATA31C2, SPEG, SPTB,
SPTBN4, SRPK2, SSX7, STUB1, STUM, TBL3, TEAD1, TEDAR, TEX13B, TEX41, THOC5, TMCC2, TMEM238L, TMEM53, TOMM70, TPI1, TRGV5, TRIM3, TRIO, TUB, TUBA1A, TUBA3C, TUBA3D, TUBB6, TUBGCP2,
TXNRD3, UBE2K, UROS, USP22, USP48, VIPR2, WDTC1, WNT8B, WSCD2, XIST, XRCC6, YIF1B, ZC3H7B, ZFP37, ZIC4, ZMAT5, ZNF174, ZNF205-AS1, ZNF280B, ZNF35, ZNF493, ZNF639, ZNF696, ZP2, ZSCAN12
